HIVEP2
Homo sapiens, Enrichr library LINCS L1000 CRISPR KO Consensus Sigs

Set type: genes differentially expressed after knockdown, knockout, mutation or overexpression of the named gene
Resource: https://maayanlab.cloud/sigcom-lincs/#/Download

Up-regulated or higher (241):
ADIRF, ADM, ADO, AKAP8L, AKR1C1, AKR1C2, AMDHD2, AMOTL2, ANXA4, AQP3, ARHGAP29, ASNS, ASS1, ATF3, ATP6V1D, ATP6V1E1, AZGP1, BASP1, BCAM, BCAT1, BICC1, BIK, BNIP3, C1S, CA2,
CADM1, CALML3, CAPG, CAPN3, CARMIL1, CASP2, CCL17, CCN1, CCNG2, CD55, CDKN1A, CEBPB, CEMIP, CFB, CHAC1, CITED2, CLCN4, CLEC2B, COMP, COPS7A, COXFA4L2, CPE, CRCT1, CREB3L2, CRNN,
CRYAB, CSRP2, CSTA, CXCL13, CXCL8, CYB5R1, CYP4B1, DBI, DDIT3, DEFB1, DHCR24, DHRS2, DKK1, DLC1, DNAJA1, DNAJA3, DNAJB2, DRAM1, DUSP5, ECM1, EGFL6, ELL2, EMP1, EPHA2, EPS8L2,
EZR, F3, FABP7, FLG, FN1, FOLR1, FXYD2, GADD45A, GADD45B, GNAS, GPNMB, GPRC5A, GTF2B, HERPUD1, HK2, HMGCS1, HMOX1, HOPX, HSPA1A, HSPA6, HSPB8, IER5, IFRD1, IGF2BP3, IL1RN,
INHBB, INPP1, KCNJ15, KLHL24, KLK10, KLK11, KLK5, KRT14, KRT16, KRT17, KRT23, KRT5, KRT6A, KRT6B, KRT7, LBH, LGALS3, LIF, LY96, LYPD3, MAP1LC3B, MAPK1IP1L, MBOAT7, MET, MMP7,
MOSPD1, MTCL1, MUC1, MXRA7, MYO1B, NCALD, NPC1, NPEPL1, NUAK1, NUPR1, OLFML2A, OSBPL2, OSBPL3, P3H2, PAN2, PARP6, PDLIM1, PDZK1IP1, PEG10, PERP, PI3, PILRB, PKP1, PLAAT3, PLAU,
PLD3, PLK2, PLS3, PPL, PPP1R15A, PPP1R3C, PTK2, QSOX1, RAB11FIP1, RALB, RASGRP3, RBM34, RBP4, RELB, RFTN1, RGCC, RHCG, RHOBTB3, RND3, RNF128, RRAGC, RRAGD, RTN2, S100A10, S100A2,
SCD, SCEL, SDC4, SDCBP, SECISBP2L, SERPINB2, SERPINB5, SERPING1, SFN, SGK1, SH3BP4, SH3GLB1, SH3GLB2, SHMT2, SIK1, SIRPA, SLC2A6, SLC31A2, SLC38A1, SLC38A2, SLC6A14, SLC6A3, SLCO4A1, SLPI, SMYD3,
SNX3, SOD2, SOWAHC, SPATA20, SPATS2L, SPRED2, SPRR1A, SPRR1B, SPRR2B, SPRR3, SQSTM1, STAM, STC2, STK39, STX3, SULT1C2, SUPV3L1, SWAP70, TACSTD2, TAGLN, TAX1BP3, TGM1, THBS2, TIMP1, TIMP3,
TM4SF1, TNFRSF12A, TNFSF10, TP63, TPSAB1, TPSB2, TRIM29, TUBA4A, TUFT1, VASH1, WWC1, YBX3, YTHDF1, ZBED2, ZNF395, ZNF83

Down-regulated or lower (249):
PSD3, HNRNPAB, HEPH, SCG5, GINS2, LMNB1, LSM7, IL7R, XPO7, PCGF2, BCLAF1, FABP1, LIPT1, SFRP1, TIMP4, ATP1A1, CPQ, KRCC1, TFDP1, MICU2, KANK2, TRIM14, CDH17, NR2F1, SNTB2,
SI, OLFM1, PLAC8, ZG16, CRYM, RPS6KA1, GIPC2, GPR183, METRN, HOXB2, SLC39A8, CEACAM5, DGLUCY, CNN1, RESF1, DEFA5, MPPED2, SELENBP1, HMGN5, DPY19L4, OSR2, CENPF, CSGALNACT1, THYN1, SULT1A1,
GPA33, B4GALT6, TRIP13, CHRDL1, WT1, UGT2B15, HBB, CPT1A, PIMREG, MTMR11, REG3A, SMTN, ERAP1, MAP2K6, NR2F2, MYH10, BMP4, SP3, PTCH1, GNA14, NDN, MYH11, ID4, ABCG2, BCL11B,
GUCY1A1, SORL1, BCHE, RPP38, ZNF423, ISYNA1, DES, PUF60, SDC2, EPCAM, SRPX, DCXR, SLC44A4, XK, MATN2, TSPYL5, AKAP7, PBK, CXCL12, TMEM255A, CALML4, PLN, TMEM38B, PIR, LRIG1,
FERMT1, PDZRN4, IGFBP2, RTN1, NELL2, PDLIM3, LY75, SVIL, DCHS1, IDH2, HYOU1, ADH1B, PRKACB, SMC1A, NLGN4X, LAGE3, MDK, HPF1, NUCKS1, GPM6B, C7, GPRASP1, CDKN1B, POGLUT1, DEFA6,
PCP4, SSBP2, SERINC5, MGP, CPS1, EPHB2, IFRD2, SIVA1, TOX3, TRMT5, TFF1, PTGIS, UGT2B17, ADH1C, IL15, CLCA1, HMBS, SULT1B1, KRT20, DHFR, LYZ, CLEC11A, ZNF274, RNF144A, OLFM4,
NPY1R, SAMSN1, SYBU, SERPINB9, ADAMDEC1, CRABP1, SLC26A2, SRC, SORBS1, TNC, TDO2, ICMT, RBP1, NTS, PIK3R1, NR3C2, SLC4A4, EYA1, PBX1, CENPX, PRKCB, EPHX2, FAM171A1, CDC20, HERC5,
PTDSS1, HMMR, STUB1, SLIT2, NANOG, GLOD4, SLC22A4, SELL, CTSC, CD93, PRPF19, NES, SRSF3, NUDT11, PACSIN3, STEAP1, TMEM47, FBXO11, GINS3, PLAT, PXMP2, ESR1, MERTK, SUV39H1, MYB,
MYO5C, PRMT2, CYP1B1, DEK, ACOX2, PRMT1, BIRC5, BMP6, GAS1, HOXC6, NAT1, MLF1, PDGFRA, SLC26A3, PSIP1, SEC23A, TCF7, FCGBP, DLGAP5, WDR7, PLSCR4, TGFBR3, KIF15, OIP5, FADS2,
LEFTY1, ANP32E, THAP11, PLP1, ASF1B, NEK2, RMI1, IQGAP2, SEPHS1, ADA2, MUC2, DHRS3, PCK1, PLOD2, KCNMB1, KIF20A, PDE8B, CERS6, IKBKE, SMC2, ITGA4, ARHGAP6, CADPS2, LIG1
